Set: RMC-6236_HOP62
Species: Homo sapiens
Database: Harmonizome dataset Tahoe Therapeutics Tahoe 100M Perturbation Atlas
Description: RMC-6236 perturbation in HOP62 cell line (Tahoe Therapeutics)
Set type: drug perturbation
Association: gene-drug perturbation associations by differential expression of gene following drug perturbation
Measurement: gene expression by RNA-seq

Increased expression (100):
- PLOD2 (procollagen-lysine,2-oxoglutarate 5-dioxygenase 2)
- VIM (vimentin)
- HSP90AB1 (heat shock protein 90 alpha family class B member 1)
- FTH1 (ferritin heavy chain 1)
- MT2A (metallothionein 2A)
- ANKRD28 (ankyrin repeat domain 28)
- ENO1 (enolase 1)
- HSP90AA1 (heat shock protein 90 alpha family class A member 1)
- HSP90B1 (heat shock protein 90 beta family member 1)
- RPL12 (ribosomal protein L12)
- CD44 (CD44 molecule (IN blood group))
- AHNAK (AHNAK nucleoprotein)
- UACA (uveal autoantigen with coiled-coil domains and ankyrin repeats)
- EEF2 (eukaryotic translation elongation factor 2)
- ERRFI1 (ERBB receptor feedback inhibitor 1)
- SFTPA2 (surfactant protein A2)
- NPM1 (nucleophosmin 1)
- MYOF (myoferlin)
- RPS8 (ribosomal protein S8)
- EIF1 (eukaryotic translation initiation factor 1)
- GBE1 (1,4-alpha-glucan branching enzyme 1)
- LOC102724023 (glutamine amidotransferase class 1 domain containing 3B)
- SMAD3 (SMAD family member 3)
- B2M (beta-2-microglobulin)
- NFATC2 (nuclear factor of activated T cells 2)
- TXNIP (thioredoxin interacting protein)
- RPS3 (ribosomal protein S3)
- LDHA (lactate dehydrogenase A)
- CANX (calnexin)
- P4HA1 (prolyl 4-hydroxylase subunit alpha 1)
- MYH9 (myosin heavy chain 9)
- DSPP (dentin sialophosphoprotein)
- MT1E (metallothionein 1E)
- CRIM1 (cysteine rich transmembrane BMP regulator 1)
- LRRFIP1 (LRR binding FLII interacting protein 1)
- RACK1 (receptor for activated C kinase 1)
- HSPA8 (heat shock protein family A (Hsp70) member 8)
- PPP1R15A (protein phosphatase 1 regulatory subunit 15A)
- RPS27A (ribosomal protein S27a)
- PLEC (plectin)
- LMNA (lamin A/C)
- LOX (lysyl oxidase)
- SRRM2 (serine/arginine repetitive matrix 2)
- TPI1 (triosephosphate isomerase 1)
- HNRNPA1 (heterogeneous nuclear ribonucleoprotein A1)
- RPL9 (ribosomal protein L9)
- CD55 (CD55 molecule (Cromer blood group))
- ANXA2 (annexin A2)
- LGALS3 (galectin 3)
- RPS2 (ribosomal protein S2)
- DSTN (destrin, actin depolymerizing factor)
- RPL26 (ribosomal protein L26)
- RPS12 (ribosomal protein S12)
- RPS6 (ribosomal protein S6)
- PCBP2 (poly(rC) binding protein 2)
- RPL23 (ribosomal protein L23)
- RPS19 (ribosomal protein S19)
- PCBP3 (poly(rC) binding protein 3)
- EEF1A1 (eukaryotic translation elongation factor 1 alpha 1)
- RPL37A (ribosomal protein L37a)
- SPTBN1 (spectrin beta, non-erythrocytic 1)
- ATP2B1 (ATPase plasma membrane Ca2+ transporting 1)
- RPL7 (ribosomal protein L7)
- NAP1L1 (nucleosome assembly protein 1 like 1)
- RPS17 (ribosomal protein S17)
- SH3KBP1 (SH3 domain containing kinase binding protein 1)
- HLA-E (major histocompatibility complex, class I, E)
- LHFPL2 (LHFPL tetraspan subfamily member 2)
- AKAP12 (A-kinase anchoring protein 12)
- RPL35A (ribosomal protein L35a)
- CALR (calreticulin)
- MLPH (melanophilin)
- BNIP3 (BCL2 interacting protein 3)
- NFE2L1 (NFE2 like bZIP transcription factor 1)
- NR3C1 (nuclear receptor subfamily 3 group C member 1)
- RPS4X (ribosomal protein S4 X-linked)
- EDIL3 (EGF like and discoidin domains 3)
- FAM107B (family with sequence similarity 107 member B)
- GOLGB1 (golgin B1)
- RPL11 (ribosomal protein L11)
- PRKCSH (PRKCSH beta subunit of glucosidase II)
- RPL37 (ribosomal protein L37)
- RPL31 (ribosomal protein L31)
- TMSB4X (thymosin beta 4 X-linked)
- RFX3 (regulatory factor X3)
- RPS27 (ribosomal protein S27)
- ATF4 (activating transcription factor 4)
- RPS7 (ribosomal protein S7)
- ETS1 (ETS proto-oncogene 1, transcription factor)
- MYL6 (myosin light chain 6)
- BNIP3L (BCL2 interacting protein 3 like)
- GPR176 (G protein-coupled receptor 176)
- DNAJC5 (DnaJ heat shock protein family (Hsp40) member C5)
- COL1A1 (collagen type I alpha 1 chain)
- KTN1 (kinectin 1)
- RPS14 (ribosomal protein S14)
- NFE2L2 (NFE2 like bZIP transcription factor 2)
- FTL (ferritin light chain)
- ANGPTL4 (angiopoietin like 4)
- RPL19 (ribosomal protein L19)

Decreased expression (100):
- GAPDH (glyceraldehyde-3-phosphate dehydrogenase)
- FN1 (fibronectin 1)
- CDH13 (cadherin 13)
- HMGA2 (high mobility group AT-hook 2)
- SIPA1L3 (signal induced proliferation associated 1 like 3)
- IGF2 (insulin like growth factor 2)
- SERPINE1 (serpin family E member 1)
- EGR1 (early growth response 1)
- COL6A1 (collagen type VI alpha 1 chain)
- ASPH (aspartate beta-hydroxylase)
- APBB2 (amyloid beta precursor protein binding family B member 2)
- KCNMA1 (potassium calcium-activated channel subfamily M alpha 1)
- ELL2 (elongation factor for RNA polymerase II 2)
- SCD (stearoyl-CoA desaturase)
- CXCL8 (C-X-C motif chemokine ligand 8)
- MYO10 (myosin X)
- CLMP (CXADR like cell adhesion molecule)
- RFX8 (regulatory factor X8)
- RTN4 (reticulon 4)
- ZFAND3 (zinc finger AN1-type containing 3)
- COL6A2 (collagen type VI alpha 2 chain)
- GLIS3 (GLIS family zinc finger 3)
- ACTG1 (actin gamma 1)
- MAML3 (mastermind like transcriptional coactivator 3)
- FNDC3B (fibronectin type III domain containing 3B)
- P4HB (prolyl 4-hydroxylase subunit beta)
- AGAP1 (ArfGAP with GTPase domain, ankyrin repeat and PH domain 1)
- ANKRD11 (ankyrin repeat domain 11)
- CDCP1 (CUB domain containing protein 1)
- HSPA5 (heat shock protein family A (Hsp70) member 5)
- TUBB6 (tubulin beta 6 class V)
- VCL (vinculin)
- PFKFB4 (6-phosphofructo-2-kinase/fructose-2,6-biphosphatase 4)
- PTK2 (protein tyrosine kinase 2)
- GNB1 (G protein subunit beta 1)
- MCL1 (MCL1 apoptosis regulator, BCL2 family member)
- ITGA3 (integrin subunit alpha 3)
- DTNA (dystrobrevin alpha)
- EFNA5 (ephrin A5)
- MAP4K4 (mitogen-activated protein kinase kinase kinase kinase 4)
- RASSF8 (Ras association domain family member 8)
- DIAPH2 (diaphanous related formin 2)
- SETD5 (SET domain containing 5)
- PTPN12 (protein tyrosine phosphatase non-receptor type 12)
- SPAG9 (sperm associated antigen 9)
- PHLDA1 (pleckstrin homology like domain family A member 1)
- UBE2E2 (ubiquitin conjugating enzyme E2 E2)
- NALF1 (NALCN channel auxiliary factor 1)
- SMURF2 (SMAD specific E3 ubiquitin protein ligase 2)
- IL1RAPL1 (interleukin 1 receptor accessory protein like 1)
- HPCAL1 (hippocalcin like 1)
- NAV1 (neuron navigator 1)
- FMN1 (formin 1)
- FBXO11 (F-box protein 11)
- COL7A1 (collagen type VII alpha 1 chain)
- TMSB10 (thymosin beta 10)
- BRIP1 (BRCA1 interacting DNA helicase 1)
- TAS2R14 (taste 2 receptor member 14)
- BIRC6 (baculoviral IAP repeat containing 6)
- GLG1 (golgi glycoprotein 1)
- NUMB (NUMB endocytic adaptor protein)
- GRB10 (growth factor receptor bound protein 10)
- USP3 (ubiquitin specific peptidase 3)
- CCND1 (cyclin D1)
- ANTXR2 (ANTXR cell adhesion molecule 2)
- DCBLD2 (discoidin, CUB and LCCL domain containing 2)
- VMP1 (vacuole membrane protein 1)
- ACTN4 (actinin alpha 4)
- CLIC4 (CLIC family member 4)
- SDK1 (sidekick cell adhesion molecule 1)
- PABPC1 (poly(A) binding protein cytoplasmic 1)
- IER3 (immediate early response 3)
- GLS2 (glutaminase 2)
- ACTN1 (actinin alpha 1)
- QKI (QKI, KH domain containing RNA binding)
- NABP1 (nucleic acid binding protein 1)
- HNRNPA2B1 (heterogeneous nuclear ribonucleoprotein A2/B1)
- IGF2BP2 (insulin like growth factor 2 mRNA binding protein 2)
- TAOK1 (TAO kinase 1)
- SEC24A (SEC24 homolog A, COPII component)
- JMJD1C (jumonji domain containing 1C)
- RAB1A (RAB1A, member RAS oncogene family)
- WDR45B (WD repeat domain 45B)
- UBR5 (ubiquitin protein ligase E3 component n-recognin 5)
- PDLIM5 (PDZ and LIM domain 5)
- POLR2A (RNA polymerase II subunit A)
- PKM (pyruvate kinase M1/2)
- KPNA4 (karyopherin subunit alpha 4)
- RLF (RLF zinc finger)
- TEAD1 (TEA domain transcription factor 1)
- USP34 (ubiquitin specific peptidase 34)
- ADARB1 (adenosine deaminase RNA specific B1)
- PTPN14 (protein tyrosine phosphatase non-receptor type 14)
- RABGEF1 (RAB guanine nucleotide exchange factor 1)
- WDFY2 (WD repeat and FYVE domain containing 2)
- AFF3 (ALF transcription elongation factor 3)
- RAB7A (RAB7A, member RAS oncogene family)
- ASH1L (ASH1 like histone lysine methyltransferase)
- LIMS1 (LIM zinc finger domain containing 1)
- NF1 (neurofibromin 1)
